Trna Editing Deficiency Hematopoietic GSE141008 1
Mus musculus, Enrichr library RNAseq Automatic GEO Signatures Mouse

Study: GSE141008
Set type: genes differentially expressed between conditions of a GEO RNA-seq study

Up-regulated or higher (250):
Zfp52, Rplp2, Rps3, Rps8, Tmsb10, Impdh2, Rps3a1, Rpl17-ps8, Ncoa4-ps, Rpl34, Spp1, Rps23-ps1, Rpl13, Rplp1, Atp5f1b, Rps16, Rpl39-ps1, Gm10076, Rps14, Asnsd1, Cibar1, Rpl31, Sec24d, Clec10a, Clu,
Iah1, Rps27, Rps15a, Rpl19, Rpl27-ps3, Adissp, Psrc1, Rpl9, Gm12918, Rpl29, Idi1-ps1, Igbp1, Adam10, Tpt1, Higd2a, Mad2l1bp, Zfp268, Mrps16, Pdlim1, Sbspon, Pbdc1, Itgal, Ctla2a, Rpl36, Rps13,
Atp5mg, Rpl28-ps1, Uba52, Dbn1, Pfn1, Rpl35a, Lypd6b, Adat2, Cox6c, Rpl7a, Gabarap, Endou, Gm4332, Rps24, Rps20, Rps29, Atp5pf, Med21, H3f3a, Rps4x, Gm9794, Sh3bgrl, Hspd1, Rpl26, Gm7536,
Snrpg, H2az1, Rpl6, Oas3, Lgals9, Rpl23a, Rps26, Tmsb4x, Rpl27a, Atp6-ps, Rps10, Eef1g, Rps17, Gm10275, Rps18, Gm4149, Rps6, Mppe1, Srgn, Rpl18a, Rpl15, Rps7-ps3, Trmt112, Gm10073, Rpl24,
Rps16-ps2, mt-Co2, Cetn3, Rps12l1, Pcdhga10, Hspe1, Rpl4, mt-Nd5, Rbm3, Rpl10, Msh3, Rpl18, Txn1, Chst7, Sec11a, B2m, Gm4459, Dut, Rpl10a, Uba52rt, Tpt1-ps3, Rps11, Atp5f1c, Rps2, Rps19,
Gm13461, Npm1, Rps9, Hmgn2, Eef1a1, Cox4i1, Aldh7a1, Rps27a-ps2, Ifitm3, Rps5, Gpx1, Rpl22l1, Rpl28, Pfdn5, Atp5mc2, Hnrnpdl, Gm10288, Cox7b, Rpl41, Rps7, Ndufb6, Fth1, Rpl17, Ppia, Uqcrb,
Rpl37a, Rpl37, Lsm4, Wnt6, Nme2, Igsf6, Gdf3, Sh3bgrl3, Sec61b, Rpl30, Rpl39, Rps13-ps2, Gm10163, Ndufs7, Rps21, S100a11, Rplp0, Gng5, Rpl7, Cmpk1, Rpl12, mt-Nd2, 4930453N24Rik, Itm2b, Tmem258,
Mif, Rpl8, Pradc1, Rpl31-ps8, Taf9b, Ccna2, Hint1, Rpl35rt, Hnrnpa2b1, Rps12-ps3, Gstm5, Mapre2, Prkra, Tomm7, Btf3, Selenoh, Zfp942, Eef1d, Uqcrh, Rpl37rt, Rpl36al, Rpl36a, Rpl14, Gm9843, Magee1, Ifi203,
Tmem98, Snrpe, mt-Co3, Ly6e, Rpl21, Hsd17b8, Tex30, Gm10175, Cox6b1, Rps28, Rpl13a, Rpl10-ps3, Mtx1, Cmtr1, Mtrnr2l7, Cox8a, Ncapg, Rps23, Cox5b, Skap1, Fanci, Rpl10a-ps1, Rpl32, Dbi, Eef1b2,
Rps15, H3c14, Rps27a, Atp5f1d, S100a10, Cox5a, Rsrp1, Hsp90aa1, Mcts1, Rpl22, Atp5f1e, Zfp185, Rps6-ps4, HIST1H2AP, Apol10b, Rpl38, Rpl11, Rpl3, Gpbp1, Rpl23, Sdhc, Gm10123, Hnrnpa1, Ttc39c

Down-regulated or lower (250):
1700030K09Rik, 2610021A01Rik, 5730455P16Rik, Abhd17b, Abhd17c, Acsl3, Adgrd1, AI314180, Aqr, Arf3, Arhgap28, Arhgap29, Arid1a, Armh3, Ash1l, Aste1, B4galt7, Bag2, Bicd2, Birc2, Boc, Bptf, Calcrl, Cand1, Cars1,
Casd1, Ccdc9, Ccdc91, Ccnf, Cd27, Cdca7l, Cdk14, Cdk17, Cdpf1, Cenpi, Cep120, Cep68, Cfap47, Chml, Cnot1, Copb1, Crot, Cry2, Ctbp1, Cul4a, Cyb5d2, D630036H23Rik, Dagla, Dcaf8, Dcp1a,
Dcp1b, Dcun1d2, Ddx59, Dnajc5, Dock1, Dock2, Donson, Dot1l, Dpp7, Dync1h1, Ebi3, Ecm2, Efr3a, Elovl6, Enho, Ep400, Hlf, Epcip, Epn1, Eps8l2, Erlin2, Esco1, Exoc6b, Exosc7, Fam168a,
Fam168b, Fam20a, Fancm, Fem1b, Fhl4, Flii, Foxj2, Fpr1, Galnt1, Gas6, Ggnbp2, Glipr2, Glyr1, Gm13835, Gm8203, Golga3, Gpr132, Gsap, Gvin2, Gzf1, H2-D1, H2-DMb1, Hmg20a, Hnf4a, Hspa4l,
Hspa5, Iars1, Il12rb2, Il9r, Ipo4, Irak3, Kcnk5, Kctd2, Kif13a, Klhl17, Klhl36, Lgals8, Lipt2, Lrp8, Madd, Map2k3, Mbtd1, Mdm4, Med13l, Med23, Mnt, Mpp2, Mrtfa, Mtch1, Mthfd2,
Mthfr, Mtmr3, Nat8l, Ndst1, Nedd1, Nlrc3, Nt5m, Nudt16, Nupr2, Nxpe5, Oma1, Opa3, P3h3, Pcdhga8, Pcyt1a, Peli2, Pex19, Pgap4, Piezo1, Pip4k2c, Pitpna, Pla2g6, Plcb1, Plcl1, Pole,
Polr3d, Polr3f, Ppm1m, Ppp2r3a, Prpf38a, Ptpn6, Ptpre, Rcan3, Rcor3, Repin1, Rhobtb1, Rhot2, Rimbp3, Rpl17-ps5, Rps6ka1, Rubcn, Ruvbl2, S100a16, Sec63, Senp5, Sgms1, Sgpp1, Sh3d19, Shc1, Slc10a7,
Slc16a13, Slc19a3, Slc1a4, Slc29a3, Slc35a1, Slc35b4, Slc37a1, Slc39a14, Slc40a1, Slc66a3, Slx1b, Smap1, Smg5, Smim19, Smim20, Snx25, Spaca6, Ssh2, St6galnac2, Stk4, Stxbp2, Susd1, Syne3, Tbc1d10c, Tbc1d8,
Tbc1d9, Tedc2, Tek, Timmdc1, Tinf2, Tiparp, Tmem154, Tmem186, Tnip3, Tnk1, Tnni3, Top2b, Tprg1l, Trmt2a, Trpc4ap, Ttc5, Ttll5, Uba5, Ubb-ps, Ubc, Ube2o, Ubfd1, Usp4, Utrn, Vps35,
Vps39, Vwa1, Washc4, Wdhd1, Wdr1, Wdr81, Ythdf1, Zbtb14, Zfp112, Zfp143, Zfp263, Zfp319, Zfp36l2, Zfp451, Zfp563, Zfp599, Zfp605, Zfp740, Zfp764, Zfp810, Zfp827, Zfp947, Zfyve27, Zkscan14, Zxdc
